Organism: Homo sapiens
Source: Enrichr library LINCS L1000 Chem Pert
Set type: genes differentially expressed after treatment with a drug or compound
Resource: https://clue.io/

Up-regulated or higher (95):
AARS1, ADIRF, ADRB2, ALDH3A1, ALDH6A1, ARHGEF2, ASAH1, ASNS, ASS1, ATF4, CARS1, CBS, CCNB1IP1, CCNG2, CCPG1, CD55, CEACAM6, CHAC1, CPD, CST1, CST3, CSTA, CXCL12, CYP1A1, DDIT3,
DDX17, DUSP10, EIF4B, EIF4EBP1, EPHX1, FRY, GARS1, GDF15, GOLGA8H, GRB10, H2AC6, HCAR3, HERC6, HERPUD1, IFI6, IGKC, IGKV1-5, IGKV4-1, ISG15, KCNJ15, KLF9, KRT7, LMO4, MTHFD2, MTSS1,
N4BP2L2, NPIPA1, NUPR1, OGT, PCK2, PDGFD, PFN2, PHGDH, PKD1P1, PLEKHA5, PLK2, POLR1D, PROM1, PYCARD, PYCR1, RIOK3, RPS4Y1, SARS1, SCAMP1, SCNN1A, SELENOP, SERINC3, SERPINF1, SH3YL1, SHMT2,
SLC1A1, SLC7A11, SNAI2, SNHG32, SULT1A1, TARP, TCEA1, TCEA2, TOM1L1, TPP1, TRAK2, TSC22D3, TSPAN4, TXNIP, UBE2L6, VDAC1, XAF1, XPOT, YARS1, YBX3

Down-regulated or lower (95):
- ACAT2 (acetyl-CoA acetyltransferase 2)
- ASF1B (anti-silencing function 1B histone chaperone)
- ATAD2 (ATPase family AAA domain containing 2)
- BARD1 (BRCA1 associated RING domain 1)
- BUB1B (BUB1 mitotic checkpoint serine/threonine kinase B)
- CASP7 (caspase 7)
- CAV1 (caveolin 1)
- CCL2 (C-C motif chemokine ligand 2)
- CCNA2 (cyclin A2)
- CCNE2 (cyclin E2)
- CDC25A (cell division cycle 25A)
- CDC6 (cell division cycle 6)
- CDK2 (cyclin dependent kinase 2)
- CENPU (centromere protein U)
- CKB (creatine kinase B)
- COCH (cochlin)
- CPB1 (carboxypeptidase B1)
- CSRP2 (cysteine and glycine rich protein 2)
- CXCL8 (C-X-C motif chemokine ligand 8)
- DNMT1 (DNA methyltransferase 1)
- DTL (denticleless E3 ubiquitin protein ligase adapter)
- E2F2 (E2F transcription factor 2)
- E2F8 (E2F transcription factor 8)
- EBP (EBP cholestenol delta-isomerase)
- EFEMP1 (EGF-like fibulin extracellular matrix protein 1)
- EXO1 (exonuclease 1)
- EZH2 (enhancer of zeste 2 polycomb repressive complex 2 subunit)
- F2RL1 (F2R like trypsin receptor 1)
- FADS1 (fatty acid desaturase 1)
- FANCI (FA complementation group I)
- FEN1 (flap structure-specific endonuclease 1)
- FOSL1 (FOS like 1, AP-1 transcription factor subunit)
- GAL (galanin and GMAP prepropeptide)
- GATA2 (GATA binding protein 2)
- GBP1 (guanylate binding protein 1)
- GINS1 (GINS complex subunit 1)
- GINS2 (GINS complex subunit 2)
- GMNN (geminin DNA replication inhibitor)
- GPER1 (G protein-coupled estrogen receptor 1)
- GPRC5A (G protein-coupled receptor class C group 5 member A)
- GSTM3 (glutathione S-transferase mu 3)
- HACD3 (3-hydroxyacyl-CoA dehydratase 3)
- HELLS (helicase, lymphoid specific)
- HSPA8 (heat shock protein family A (Hsp70) member 8)
- IGFBP3 (insulin like growth factor binding protein 3)
- ITM2A (integral membrane protein 2A)
- KIF14 (kinesin family member 14)
- LIG1 (DNA ligase 1)
- MAD2L1 (mitotic arrest deficient 2 like 1)
- MATN2 (matrilin 2)
- MCM10 (minichromosome maintenance 10 replication initiation factor)
- MCM2 (minichromosome maintenance complex component 2)
- MCM3 (minichromosome maintenance complex component 3)
- MCM4 (minichromosome maintenance complex component 4)
- MCM5 (minichromosome maintenance complex component 5)
- MCM6 (minichromosome maintenance complex component 6)
- MCM7 (minichromosome maintenance complex component 7)
- MELK (maternal embryonic leucine zipper kinase)
- MKI67 (marker of proliferation Ki-67)
- MMP12 (matrix metallopeptidase 12)
- MSH6 (mutS homolog 6)
- MSX1 (msh homeobox 1)
- MYB (MYB proto-oncogene, transcription factor)
- MYBL2 (MYB proto-oncogene like 2)
- NCAPG (non-SMC condensin I complex subunit G)
- NCAPH (non-SMC condensin I complex subunit H)
- NELL2 (neural EGFL like 2)
- ORC1 (origin recognition complex subunit 1)
- ORC6 (origin recognition complex subunit 6)
- PBK (PDZ binding kinase)
- PCLAF (PCNA clamp associated factor)
- PCNA (proliferating cell nuclear antigen)
- PFKFB3 (6-phosphofructo-2-kinase/fructose-2,6-biphosphatase 3)
- POLE2 (DNA polymerase epsilon 2, accessory subunit)
- RAD51 (RAD51 recombinase)
- RAD51AP1 (RAD51 associated protein 1)
- RBP1 (retinol binding protein 1)
- RFC3 (replication factor C subunit 3)
- RRM1 (ribonucleotide reductase catalytic subunit M1)
- RRM2 (ribonucleotide reductase regulatory subunit M2)
- SDC2 (syndecan 2)
- SHCBP1 (SHC binding and spindle associated 1)
- SKP2 (S-phase kinase associated protein 2)
- SLC2A5 (solute carrier family 2 member 5)
- SNX10 (sorting nexin 10)
- SPC25 (SPC25 component of NDC80 kinetochore complex)
- STIL (STIL centriolar assembly protein)
- TLCD3A (TLC domain containing 3A)
- TMEM97 (transmembrane protein 97)
- TRIP13 (thyroid hormone receptor interactor 13)
- TSPAN8 (tetraspanin 8)
- TUBA4A (tubulin alpha 4a)
- TUBB4B (tubulin beta 4B class IVb)
- ZWILCH (zwilch kinetochore protein)
- ZWINT (ZW10 interacting kinetochore protein)

Gene list: LJP006 HCC515 24H-HG-6-64-01-1.11
